BRD-A19500257_geldanamycin_BT20_24_h_0.37_um
Homo sapiens, Harmonizome dataset LINCS L1000 CMAP Signatures of Differentially Expressed Genes for Small Molecules

Set type: small molecule perturbation
Association: gene-small molecule associations by differential expression of gene following small molecule perturbation
Measurement: gene expression by L1000 assay

Increased expression (138):
1060P11.3, ACSL1, AFF1, AHSA1, ALOX5AP, APOD, ARL1, ATP1B1, AURKA, AUTS2, BAG3, BCHE, BEX1, BLMH, BPGM, CA12, CALU, CCDC28A, CCL20, CD163, CD164, CDK19, CHI3L2, CHPT1, CITED2,
COL1A2, COL2A1, COL3A1, COX7A1, CPD, CRYAB, CXCL5, DCN, DEFB1, DLK1, DNAJA1, DNAJB1, EIF4B, ELOVL5, ENO2, ENPP2, FKBP10, FOXJ3, FXR1, GALNT2, GDPD5, GHITM, GLIPR1, GLUL, GOLT1B,
GPATCH8, GPC3, GPNMB, GPR88, GPX3, HBB, HBD, HERC5, HP, HSP90AB1, HSPA1A, HSPA4L, HSPA6, HSPA8, HSPB8, HSPD1, HSPH1, IFITM1, JAM3, JMJD6, KDM3A, KDM5A, KLHDC10, LAPTM5, LGALS8,
LOX, LTF, MAGED1, MAOA, MAP1A, MBP, ME1, ME2, MFAP5, MIA, MICB, MLLT11, MLPH, MOXD1, MSMB, NPC2, NPTX2, NRIP3, NUPR1, OXTR, PDE4D, PLA1A, PLIN2, PLK1, PLOD2,
PNMA8A, PRR15L, PRUNE2, PTN, PTX3, QPRT, RAPGEF2, RGS2, RNASE1, RORA, RPL22, RPL31, RPS4Y1, RYBP, S100A8, SECISBP2L, SELENOP, SERP1, SERPINA3, SERPINA5, SERPINH1, SGCB, SLC12A7, SLC4A1, SOD2,
SPINK1, SRGN, TCN1, TMED9, TMEM45A, TMEM9B, TREM1, TSPAN13, TXNIP, UGCG, WASF3, YME1L1, ZNF331

Decreased expression (139):
TNFRSF12A, S100A9, AREG, CNIH4, PMS1, TPM1, INAVA, ID3, IER2, IER3, ZFP36L2, FERMT1, CHRDL1, ZFP36L1, CCN1, ANXA3, NAE1, FLNA, RBPMS, CBR3, ALDH1A3, SERPINB5, WNT5A, ITGA6, STEAP3,
PDGFRA, EIF5, SETD6, TRIB3, PHLDA2, KLF6, FOSL1, H2BC8, JCHAIN, PAQR4, SLC5A6, PHYH, FGFBP1, MRPS16, GFOD1, KYNU, MBNL2, JUN, PRKCD, NPDC1, DKK3, ACOT9, IFRD2, JAG1, PALLD,
AK4, HMOX1, S100A7, NID1, MAFF, CAPN1, SFN, PNMA1, F3, GATA3, DMAC2L, AKR1B10, SRSF6, INHBA, DUSP3, AMIGO2, SNAI2, MSH6, ITGB4, SCAND1, TM4SF1, SRSF7, RPL37A, CAV2, ADIRF,
LGALS3, PNP, PLAU, GRIA2, CYP1B1, XIST, SLC38A1, MARCKSL1, LMO3, CALML5, CD44, DBI, TAGLN2, GADD45A, SDC1, GALE, ALOX5, GART, SLC25A13, TMEM176B, TFPI2, CTTN, FLNB, THBS1, MMP3,
SERPINE1, ACD, ID1, SERPINE2, OLFM4, CD24, LMNA, DDX17, DMD, DDB2, SLC75A1, ABLIM1, LMCD1, VCAN, JPT1, ATF3, MUC1, ABCC3, ZFPM2, PHLDA1, DUOX2, CAB39, IL17RB, MPZL2, CDC45,
CAMK2N1, LIMCH1, ANXA1, CARD10, DGKA, RBM34, SLC37A4, MCM3, CLC, PFKP, DHFR, ANXA4, KLF4, PLCB3
